Gene set: (4-Chlorobenzyl)pyridine
Species: Homo sapiens
Database: Enrichr library Proteomics Drug Atlas 2023
Set type: proteins whose abundance changes after treatment with a compound
Resource: https://www.nature.com/articles/s41587-022-01539-0

Up-regulated or higher (145):
AASDH, ABAT, ABCB8, ACTBL2, ACTR3B, ADGRL1, ADPRH, AGAP2, ALG6, ANKRD10, APOBEC3F, AREL1, ARHGAP42, ARHGAP44, AZGP1, B3GNT2, B4GALT2, BAHCC1, BBS1, BEND7, BRD10, CAPN15, CDK11A, CDK8, CELSR2,
CHD6, CLCN3, CLDND1, CMC1, COMMD7, CREG1, CRLF1, CSGALNACT2, CTSH, DAPK1, DEPDC1B, DMD, DTX2, DTX3L, DUSP14, DUSP6, EIF2AK1, ELAC1, EMP3, EPHA1, FBXL17, FBXL20, FGD1, HACD2, HAUS1,
HFE, HNRNPC, HPCAL4, HPS3, IAH1, ICMT, IFNGR1, IQGAP2, KDM4C, KIAA0586, KIF1B, KMT2B, LAMA1, LAMA3, LAMTOR2, LATS2, MADD, MATR3, MERTK, MTRES1, MTUS2, MYT1, NAAA, NALCN, NEBL,
NEIL1, NEK4, NUDT18, OGFRL1, OPA3, OTUD5, PARP9, PDCD4, PDE4DIP, PDLIM3, PIP, PITHD1, PLEKHA4, POFUT4, POMGNT1, POU2F1, PPP4R3B, PRPF40B, PTPRE, PUM1, RAP2A, RBKS, RBSN, RETSAT, RINL,
RPUSD3, S100A6, SELENOF, SELENOI, SERPINC1, SIK2, SIRT7, SLC25A36, SLC26A2, SLC9D1, SLF2, SMARCD3, SMPDL3B, SNCA, SNX33, SOCS2, SORBS1, SPATA20, SREBF2, STK11, STX1A, TMEM260, TOMM40L, TPM1, TPM3,
TRAM2, TRO, TTI1, TTLL4, TYSND1, UBXN2A, UEVLD, USP6NL, VAV1, VPS37B, VPS52, VSNL1, WNT10B, ZKSCAN1, ZNF407, ZNF428, ZNF440, ZNF516, ZNF691, ZUP1

Down-regulated or lower (148):
ABCC5, ABCF1, ABITRAM, ACP1, AIF1L, ALKBH5, AMD1, AMZ2, ANKRD16, ATP5MF, AURKAIP1, AVEN, BRI3BP, BTG3, CBFA2T2, CCDC174, CCDC71, CCDC77, CEP112, CEP152, CEP57, CETN1, CFL1, CIC, CNOT8,
CNTROB, COA6, COL14A1, CPSF6, CRABP2, CSNK2A1, CYB5B, DCLRE1B, DDX19A, DHRS3, DNAJB5, DNM1L, EEF2KMT, EMC3, EMC8, ERGIC3, FLCN, FN1, FSIP2, FUBP1, FUS, GK, GPATCH3, H1-2, HIVEP1,
HMGB3, HMGN3, HNRNPU, HOXA10, HOXB4, KGD4, KIAA1586, KLHL21, KSR1, LAPTM4A, LLPH, MACO1, MAFF, MAZ, MBNL2, MDK, MED18, MICAL1, MICOS10, MRPS18C, MT1E, MT1X, MT2A, MTA1, MTHFD2,
MYL3, NAA50, NDUFB3, NECTIN2, NEK6, NFKBIE, NFKBIL1, NOP56, OAT, OTC, P4HTM, PABPN1, PARL, PAWR, PCSK6, PDCD2, PDLIM5, POLR2L, POM121C, PRELID3B, PTGES, PTPRK, RAB6D, RAB8B, RBMS1,
RELB, RFFL, RIOK3, RNF5, RPL10A, RPL26L1, RPL32, RPL35, RPL36, RPL37, RPL7, RPS17, RPS8, RSL24D1, SELENOS, SEPHS2, SEPTIN7, SH3PXD2A, SLC61A1, SLC67A1, SMARCA2, SMN1, SPATA2L, SPATA33, SPIDR,
SRD5A3, SSR1, SSR3, SYNE1, TIMP2, TLE3, TMCO1, TMEM143, TMEM222, TMEM33, TNFAIP1, TRPM1, TTC9C, TUBA1C, UFC1, VEZF1, WDR54, XDH, YTHDC1, ZBTB45, ZNF169, ZNF462, ZNF483
